Organism: Homo sapiens
Source: KEA3, L1000FWD kinase drug targets library
Content: genes that change under drugs that target the kinase (L1000)

Genes (432):
AADAC, ABCA1, ABCA8, ABCC6, ACP5, ACSL5, ADAM12, ADD3, ADGRG2, ADGRG6, ADH5, AHCY, AHNAK2, AKAP1, AKAP12, AKR1C1, AKR1C2, AKR1C3, ALDH1A3, ALDH2, ALG8, ALOX15B, AMFR, AMOTL2, AMPD3,
ANK2, AOC1, AP1S2, APOBEC3G, APOD, AQP1, AQP3, ARHGAP26, ARMCX2, ASPN, ASRGL1, ATF5, ATP11B, ATP1B1, ATP6V1D, AUH, AZGP1, BAG3, BAX, BLCAP, BLNK, BUB1, C1QA, C4BPA, C9,
CA12, CALM1, CALML4, CAMK2N1, CCDC47, CCDC86, CCL5, CCNG2, CD24, CD36, CD40, CD44, CD55, CD9, CDC25A, CDC42, CDC42EP3, CDH17, CDH2, CDK4, CDK6, CEACAM5, CENPU, CES1, CFD,
CFH, CHCHD7, CHST2, CLDN10, CLIC5, CLNS1A, CLU, COG7, COL11A1, COL14A1, COL1A1, COL5A1, COL5A2, COL9A2, COMP, CPA3, CRIP2, CRISPLD2, CRKL, CRNN, CRP, CRYAB, CSTA, CTDSPL2, CTSH,
CTSZ, CXADR, CXCL6, CYB5A, CYP1B1, CYP4F8, DAPK1, DCN, DDC, DDX17, DEFB1, DEPTOR, DERL1, DHRS2, DHRS7, DICER1, DLK1, DPT, DUSP1, DUSP3, DUSP5, ECI2, EDEM3, EFEMP1, EFHD1,
EFS, EIF3F, EIF4A1, EIF5A, ELF3, EPN2, EPS8, ESR1, ETS2, EZR, F2RL1, F3, FABP4, FABP5, FADS3, FASTKD5, FCGRT, FEZ2, FGF9, FGFR2, FHL1, FHOD3, FOLR1, FOXA2, FOXF1,
FRZB, FSD1, G3BP1, GAB2, GABARAPL1, GABRB1, GALNT6, GAS1, GLA, GNA14, GNLY, GOT1, GPA33, GPD1L, GPNMB, GPR37, GRN, GZMA, GZMB, H1-0, HACD2, HACD3, HBB, HBD, HDAC9,
HEPH, HEY1, HK2, HLA-E, HMGA1, HMGN4, HMOX1, HNMT, HOMER2, HSP90B1, HYOU1, ID4, IFI6, IGF1, IGF2BP3, IGFBP5, IGHD, IGKV4-1, IGLV3-19, IL1R1, ILK, IMPA2, INSM1, IPO5, ITGA3,
ITGAV, ITGB3BP, ITPKB, JUND, KANK1, KCND3, KCNJ2, KCNK3, KCTD3, KDM7A, KIAA0753, KIAA0930, KIF14, KIF5B, KLF4, KLRB1, KPNB1, KRT13, KRT14, KRT18, KRT19, KRT23, LAMB3, LAMP1, LEFTY1,
LEPR, LIMS1, LMO3, LPIN1, LPXN, LRP8, LRRC15, LTF, LUM, LXN, LYN, LYZ, M6PR, MAB21L2, MAN1A1, MAP2K6, MAP7, MAPK6, MARCKS, MB, MBNL2, MCAM, MCL1, MECOM, MET,
MFAP5, MINPP1, MLANA, MMP7, MOCOS, MRPS30, MSMB, MSRB2, MSX1, MTMR11, NAP1L3, NAV2, NEAT1, NEDD9, NEFH, NGFR, NNMT, NPRL2, NPY1R, NR2F2, NSDHL, NSG1, NT5E, NUSAP1, NXN,
OAT, OXTR, PAK1, PCSK5, PDGFRL, PDPK1, PER2, PFKM, PGK1, PHOX2B, PI3, PIP, PLAC8, PLAT, PLEKHB1, PLPPR4, PLS3, PLSCR3, PMEL, PMM2, POSTN, PPFIBP2, PPIC, PPP1R3C, PRDX2,
PRKAR2B, PRKCA, PRMT2, PRNP, PRODH, PRSS8, PSCA, PSMD10, PSMD11, PSMD6, PTGS1, PTPN13, PTS, PTTG1IP, QPCT, RAB31, RAD23B, RARRES1, RARRES2, RBM6, RCN1, REEP5, RGS10, RHCG, RHOBTB3,
RIPOR2, RNF128, RNF167, RPS4Y1, RPS5, RPS6KA3, RRM2, RRP12, RSF1, RUBCNL, S100A10, S100A8, SARAF, SATB2, SCD5, SCG5, SCGB2A1, SDC2, SEC61G, SEL1L3, SELENBP1, SELENOW, SELL, SEMA3C, SEPTIN10,
SERPINA1, SERPINB3, SERPINB4, SERPINB5, SFTPA2, SFTPB, SIK1, SKAP2, SLC16A6, SLC16A7, SLC25A46, SLC35D1, SLC39A4, SLC39A6, SLC39A8, SLC4A4, SLC7A11, SLC7A7, SOD2, SORBS1, SORL1, SPINK1, SPON2, SPR, SPRY2,
SPRY4, SPTBN1, SRGN, STAT1, STATH, STS, STX1A, STX3, SUB1, SYNGR1, SYNJ2, TAP1, TAX1BP3, TBC1D31, TBC1D9, TCAF1, TCF4, TENT5A, TFAP2C, TFF3, TGFBI, THBS1, THBS2, TLCD3A, TMEM164,
TMEM165, TMEM45A, TMOD1, TMPRSS4, TMSB15A, TNFAIP6, TNFSF4, TPBG, TPD52, TPP1, TSPAN13, TSPAN31, TUBB6, TXNDC9, UBE3C, UGCG, UGT2B28, VCAM1, VDAC1, VIL1, VLDLR, WEE1, WFDC1, WNT5A, WWC1,
XYLT1, YWHAB, ZBTB18, ZNF185, ZNF586, ZNF652, ZW10

Set: ERBB2 LJP001 HS578T 6H:BRD-K76908866-001-03-5:0.08
